MAP4K2
Homo sapiens, CM4AI KOLF21J CRISPRi Gene Perturbation Atlas, Harmonizome

Up-regulated genes (229):
A3GALT2, ADORA3, ADRB3, ALDH8A1, ANGPTL8, ANKRD66, AQP1, ARPIN, ART4, ASPHD2, AWAT2, AZIN2, BCL11B, BFAR, BTNL2, C10orf88, C12orf43, C20orf144, C6, CACNA2D4, CAMK2B, CAMP, CC2D1B, CCPG1, CCT4,
CD274, CDH5, CELA1, CEP104, CFAP107, CFAP126, CFAP141, CHI3L2, CHIT1, CIB4, CLCA1, CLCNKB, CLDN4, COL8A1, COL9A2, COX8C, CPB2, CPHXL, CPLX4, CPN2, CREB3L1, CRHBP, CSF1R, CSPG4, CXorf58,
DEFB109B, DMTN, DNAH8, DOK6, DRC7, DRD2, DSG3, EDN3, ELAPOR1, ELK3, ETFBKMT, FAM111A, FAM167A, FAM228A, FGF10, FGR, FMOD, FUT3, GATA2, GCKR, GMNC, GOLGA6A, GOLGA8M, GOLGA8T, GPHRB,
GPR75, GPR83, GPRC6A, GRIN3B, GSTA1, GXYLT2, H2AC1, H2BC1, H2BC3, HACD1, HK3, HLX, HTRA4, IDS, IL9R, ILDR1, INPP4B, IQCN, IRX5, KCNK4, L2HGDH, LAMP5, LBHD1, LGALS9, LIX1,
LMO2, LY6H, LYRM4, MARVELD2, MCOLN3, MEP1A, MESP1, MIER3, MLN, MMP28, MNX1, MOS, MOV10L1, MRLN, MUC15, MUC20, MYH13, MYH15, MYH6, MYL10, MYLIP, MYO1A, MYO7A, MYOZ2, NEUROG3,
NLRC3, NLRP5, NPHS2, NPIPA8, NR2F2, NR6A1, NRGN, NRN1, NRXN3, NUDT18, NUDT21, NUP85, OGT, OR10A6, OR56B2, OR6J1, OR9H1, OTUD7A, OXT, PADI1, PARP15, PASD1, PAX2, PCDHGB3, PCK1,
PDCD1LG2, PDE7B, PDZK1IP1, PEX7, PI15, PIGX, PIGZ, PKD2L1, PLRG1, PMP22, PMS2, POLN, POU3F3, PRDM12, PRKAR1A, PRSS3, PRSS53, PTH1R, PYDC1, PYHIN1, QRFP, RAMP3, RGR, RRH, RTL9,
RUNDC3A, SAPCD1, SCN10A, SCNN1B, SCNN1D, SELE, SEPTIN6, SERPINB2, SH3BP1, SIRPB1, SLC17A2, SLC17A8, SLC22A14, SLC38A8, SLC5A12, SLC9A8, SLITRK6, SMIM5, SND1, SOSTDC1, SPHK1, SPRY4, SPSB2, SQOR, SRL,
SRRM1, ST14, STMN4, TACO1, TAF1L, TBC1D28, TBX5, TCN1, TDRD6, THEM5, TLCD4, TMEM109, TMEM190, TMPRSS11A, TNXB, TPSB2, TRADD, TRPM8, TUBA3D, TUBA3E, UBE2J2, UCN, ULBP1, USH1G, VPS50,
WNK4, ZAN, ZAP70, ZNF839
